Silenced gene: EIF3I
Species: Homo sapiens
Database: CM4AI KOLF21J CRISPRi Gene Perturbation Atlas, Harmonizome

Up-regulated genes (304):
A2M, ABCA3, ABCD1, ABCG1, ABHD1, ACADS, ACP5, ACRBP, ADAMTS5, ADCY10, AGAP5, ALPK1, ALX1, ANGPTL4, ANGPTL6, ANO1, AOC2, APOBEC2, AQP3, ARB2A, ARHGAP15, ARL9, ARSD, ASMT, BCL6,
BEAN1, BEND5, BRICD5, BRMS1, C1R, C2, C20orf202, C4orf51, CA10, CACNA1G, CASP10, CCDC152, CCDC160, CCDC172, CCDC175, CCDC33, CD1D, CD8A, CDAN1, CEACAM1, CEBPD, CEBPG, CELA2B, CEP126, CFAP418,
CFAP43, CFAP77, CHAD, CHST3, CIMAP1B, CLIC5, CNNM1, COX7A2, CPNE5, CRACR2A, CTSF, CXCL3, CYP1B1, CYP2E1, CYP3A4, DACT3, DBH, DENND3, DEPP1, DRC10, ELAVL1, ENGASE, EPHA10, F2RL1, F3,
FAM151B, FAM217A, FANCD2OS, FBP2, FLRT1, FMO3, FSAF1, FSHR, FZD9, GABRA1, GABRP, GAL3ST1, GALR1, GDPGP1, GET3, GIP, GLRB, GLT8D2, GPBP1L1, GPN3, GPR171, GPR82, GRHL3, GRM1, GSG1,
GSKIP, GUCA1A, H2BC12, H3C8, H4C12, H4C3, HAPLN3, HAPLN4, HGH1, HID1, HIVEP3, HLA-DMB, HLA-DRB1, HNF4G, HPGD, IL12RB1, IL15RA, INKA1, IP6K3, IRF4, IRF9, ITGA5, KBTBD3, KCNH3, KICS2,
KIFC3, KLHL41, KRTAP13-4, LAIR1, LAT2, LATS1, LDHD, LDLRAD2, LENEP, LHX8, LOC124902436, LRRC26, LRRTM3, LTB4R, MALRD1, MANSC1, MAP3K8, MAP7D1, MAPK13, MAPK8IP1, MARCHF10, MASP2, MMP14, MMP28, MNT,
MOGAT3, MRO, MRPL33, MTERF1, MUL1, MVP, MYOZ1, NAGS, NALF2, NCAN, NDUFA12, NKAIN3, NKX6-2, NLRP6, NODAL, NRIP2, NSUN4, ODAD1, OR1F1, OR2B6, OSBPL2, OVCH2, PACSIN1, PCDH17, PCDHAC1,
PCDHGB6, PCGF1, PCSK4, PELI3, PFDN5, PGM5, PGPEP1, PHOSPHO2, PIWIL2, PKD1L3, PLA2G3, PLAC8, PLAC8L1, PLCD3, PLIN5, POMT2, POPDC1, POU3F4, POU5F1B, POU6F1, PPP1R14D, PPP1R3C, PRAP1, PRORP, PRR19,
PRSS53, PTGES2, PTPN3, PTPRQ, PURA, PYCR3, PYGO1, QRFPR, RAB7B, RAMACL, RAMP3, RARG, RASD1, RCSD1, REEP2, REEP3, REEP4, RERG, RGPD6, RHEBL1, RIPOR3, RPF2, RPL11, RPL26L1, RPL30,
RPP21, RPS28, RSPH3, RTL4, RTN4RL1, SAMSN1, SBK2, SDHAF3, SDS, SEC14L5, SHISAL1, SIN3B, SIT1, SLC14A1, SLC17A6, SLC22A1, SLC24A4, SLC25A45, SLC2A5, SLC5A5, SLC6A11, SLC9C2, SNAP91, SNORC, SNRPF,
SNX22, SOX21, SPATA18, SPDYE6, SPINK14, SPMIP3, SPRYD3, SRP14, SRRM5, STAT4, SYCP3, SYN1, TAGLN3, TAS2R4, TEAD2, TECTA, THNSL2, TINF2, TLR5, TMEM154, TMEM190, TMEM81, TNFRSF11B, TNFSF13B, TP53INP2,
TRIM32, TRIM36, TRIM72, TRPM5, TRPV6, TSPAN15, TTLL11, TUBA4B, TUSC3, UBE2J2, USH1G, VEPH1, WWP2, ZBED6, ZBTB49, ZEB1, ZFPL1, ZNF16, ZNF200, ZNF468, ZNF525, ZNF530, ZNF536, ZNF572, ZNF610,
ZNF653, ZNF773, ZNF829, ZSWIM5
